Organism: Homo sapiens
Source: Harmonizome dataset LINCS L1000 CMAP Signatures of Differentially Expressed Genes for Small Molecules
Set type: small molecule perturbation
Association: gene-small molecule associations by differential expression of gene following small molecule perturbation
Measurement: gene expression by L1000 assay

Increased expression (61):
- SYNE2 (spectrin repeat containing nuclear envelope protein 2)
- C1RL (complement C1r subcomponent like)
- LAMA5 (laminin subunit alpha 5)
- FILIP1L (filamin A interacting protein 1 like)
- NID1 (nidogen 1)
- DDX17 (DEAD-box helicase 17)
- PLXNB1 (plexin B1)
- HLA-DQA1 (major histocompatibility complex, class II, DQ alpha 1)
- NR2F1 (nuclear receptor subfamily 2 group F member 1)
- EPCAM (epithelial cell adhesion molecule)
- MICAL1 (microtubule associated monooxygenase, calponin and LIM domain containing 1)
- OLFM4 (olfactomedin 4)
- SLC2A4RG (SLC2A4 regulator)
- C3 (complement C3)
- PLAAT4 (phospholipase A and acyltransferase 4)
- SERPINF1 (serpin family F member 1)
- CCL2 (C-C motif chemokine ligand 2)
- MUC1 (mucin 1, cell surface associated)
- PROS1 (protein S)
- KCTD12 (potassium channel tetramerization domain containing 12)
- ECH1 (enoyl-CoA hydratase 1)
- APLP2 (amyloid beta precursor like protein 2)
- DPP4 (dipeptidyl peptidase 4)
- PPL (periplakin)
- DDR1 (discoidin domain receptor tyrosine kinase 1)
- NFIB (nuclear factor I B)
- TNFSF10 (TNF superfamily member 10)
- MTUS1 (microtubule associated scaffold protein 1)
- IMPA2 (inositol monophosphatase 2)
- MKNK1 (MAPK interacting serine/threonine kinase 1)
- SLC5A3 (solute carrier family 5 member 3)
- GSN (gelsolin)
- TMSB15A (thymosin beta 15A)
- C1R (complement C1r)
- ASRGL1 (asparaginase and isoaspartyl peptidase 1)
- LRIG1 (leucine rich repeats and immunoglobulin like domains 1)
- CCL5 (C-C motif chemokine ligand 5)
- GPC1 (glypican 1)
- CX3CL1 (C-X3-C motif chemokine ligand 1)
- ZFP36L2 (ZFP36 like 2 zinc finger CCCH-type)
- GNAS (GNAS complex locus)
- TPP1 (tripeptidyl peptidase 1)
- MMP7 (matrix metallopeptidase 7)
- ASS1 (argininosuccinate synthase 1)
- BRD3 (bromodomain containing 3)
- DTX4 (deltex E3 ubiquitin ligase 4)
- CADM1 (cell adhesion molecule 1)
- SOX4 (SRY-box transcription factor 4)
- FGFR2 (fibroblast growth factor receptor 2)
- CXADR (CXADR cell adhesion molecule)
- FBLN1 (fibulin 1)
- PSMB8 (proteasome 20S subunit beta 8)
- GPX1 (glutathione peroxidase 1)
- CTSB (cathepsin B)
- HLA-B (major histocompatibility complex, class I, B)
- PFKL (phosphofructokinase, liver type)
- SLC11A2 (solute carrier family 11 member 2)
- COL4A5 (collagen type IV alpha 5 chain)
- BST2 (bone marrow stromal cell antigen 2)
- CEBPD (CCAAT enhancer binding protein delta)
- LIPG (lipase G, endothelial type)

Decreased expression (66):
EMP1, FABP5, DUSP2, HMGCR, PHLDA1, TNFAIP6, ABHD6, IDI1, TPPP3, CKAP4, CEACAM6, MSMO1, CRCT1, RHCG, G0S2, CD74, DKK1, TUBB2A, IGHM, MYC, SERPINB13, SERPINB2, FXYD3, ASNS, TIPARP,
EGR1, UCHL1, PCK1, CCND1, ACSL1, HMGA2, HBEGF, RCN3, PCOLCE2, PDE4DIP, LDLR, FOSL1, IER3, FZD7, PSMD4, UAP1, TIMP3, CD59, KLF2, STC2, ICAM3, EGR3, MOK, AZGP1, SPRY2,
STC1, SQLE, CLMN, EIF5A, INSIG1, MAFF, MREG, NR4A2, EREG, SCD, CHRDL1, SPINK5, PHLDA2, ME1, DNAJB6, 1060P11.3

Gene set: BRD-K94176593_TWS-119_HA1E_24_h_3.33_um
